Perturb_8854_OE_ERG3_SRP034736
Homo sapiens, Harmonizome dataset PerturbAtlas Signatures of Differentially Expressed Genes for Gene Perturbations

OE perturbation targeting ERG3 in Human cord blood derived CD34+ cells cell (Study accession: SRP034736) (PerturbAtlas)

Set type: gene perturbation
Association: gene-gene perturbation associations by differential expression of gene A following perturbation of gene B
Measurement: gene expression by RNA-seq

Increased expression (100):
- CD36 (CD36 molecule (CD36 blood group))
- OGFRL1 (opioid growth factor receptor like 1)
- MGAM (maltase-glucoamylase)
- BIN1 (bridging integrator 1)
- CD1C (CD1c molecule)
- STAB1 (stabilin 1)
- ZNF467 (zinc finger protein 467)
- TM4SF1 (transmembrane 4 L six family member 1)
- PALD1 (phosphatase domain containing paladin 1)
- CLEC5A (C-type lectin domain containing 5A)
- LPAR6 (lysophosphatidic acid receptor 6)
- PIK3C2B (phosphatidylinositol-4-phosphate 3-kinase catalytic subunit type 2 beta)
- CDKN1A (cyclin dependent kinase inhibitor 1A)
- PTK2 (protein tyrosine kinase 2)
- CD34 (CD34 molecule)
- PADI4 (peptidyl arginine deiminase 4)
- GPR171 (G protein-coupled receptor 171)
- FGD4 (FYVE, RhoGEF and PH domain containing 4)
- HEG1 (heart development protein with EGF like domains 1)
- FHDC1 (FH2 domain containing 1)
- SH3BP2 (SH3 domain binding protein 2)
- ERG (ETS transcription factor ERG)
- CEACAM6 (CEA cell adhesion molecule 6)
- NAV1 (neuron navigator 1)
- IRF4 (interferon regulatory factor 4)
- A2M (alpha-2-macroglobulin)
- KCTD12 (potassium channel tetramerization domain containing 12)
- MGAT4A (alpha-1,3-mannosyl-glycoprotein 4-beta-N-acetylglucosaminyltransferase A)
- STYXL2 (serine/threonine/tyrosine interacting like 2)
- P2RY14 (purinergic receptor P2Y14)
- TMSB4X (thymosin beta 4 X-linked)
- P2RY13 (purinergic receptor P2Y13)
- IL10RA (interleukin 10 receptor subunit alpha)
- MMP24 (matrix metallopeptidase 24)
- LOXL3 (lysyl oxidase like 3)
- PXN (paxillin)
- CSF3R (colony stimulating factor 3 receptor)
- IPCEF1 (interaction protein for cytohesin exchange factors 1)
- DYSF (dysferlin)
- BHLHE41 (basic helix-loop-helix family member e41)
- GRN (granulin precursor)
- FMNL3 (formin like 3)
- MARCKS (myristoylated alanine rich protein kinase C substrate)
- CSF1R (colony stimulating factor 1 receptor)
- MEF2C (myocyte enhancer factor 2C)
- TMEM273 (transmembrane protein 273)
- CYP2S1 (cytochrome P450 family 2 subfamily S member 1)
- KCNH8 (potassium voltage-gated channel subfamily H member 8)
- PLVAP (plasmalemma vesicle associated protein)
- SHANK3 (SH3 and multiple ankyrin repeat domains 3)
- SCARF1 (scavenger receptor class F member 1)
- MAPK11 (mitogen-activated protein kinase 11)
- PTPN1 (protein tyrosine phosphatase non-receptor type 1)
- TESC (tescalcin)
- CSRP2 (cysteine and glycine rich protein 2)
- FCGR2B (Fc gamma receptor IIb)
- LGMN (legumain)
- RCBTB2 (RCC1 and BTB domain containing protein 2)
- DENND3 (DENN domain containing 3)
- TAFA2 (TAFA chemokine like family member 2)
- SGK1 (serum/glucocorticoid regulated kinase 1)
- ACE (angiotensin I converting enzyme)
- ZCCHC24 (zinc finger CCHC-type containing 24)
- PHYKPL (5-phosphohydroxy-L-lysine phospho-lyase)
- ANPEP (alanyl aminopeptidase, membrane)
- NABP1 (nucleic acid binding protein 1)
- NELL1 (neural EGFL like 1)
- CD1E (CD1e molecule)
- LRRK2 (leucine rich repeat kinase 2)
- BCAR3 (BCAR3 adaptor protein, NSP family member)
- FERMT3 (FERM domain containing kindlin 3)
- IDO1 (indoleamine 2,3-dioxygenase 1)
- IL13RA1 (interleukin 13 receptor subunit alpha 1)
- SIGLEC9 (sialic acid binding Ig like lectin 9)
- LAMP3 (lysosome associated membrane protein 3)
- STARD8 (StAR related lipid transfer domain containing 8)
- ZFP36 (ZFP36 zinc finger CCCH-type)
- THEMIS2 (thymocyte selection associated family member 2)
- CD300A (CD300a molecule)
- FSCN1 (fascin actin-bundling protein 1)
- NIBAN2 (niban apoptosis regulator 2)
- ADISSP (adipose secreted signaling protein)
- MEF2A (myocyte enhancer factor 2A)
- CCL22 (C-C motif chemokine ligand 22)
- CD200 (CD200 molecule)
- RGS18 (regulator of G protein signaling 18)
- MPZL3 (myelin protein zero like 3)
- ALOX12 (arachidonate 12-lipoxygenase, 12S type)
- DLGAP3 (DLG associated protein 3)
- GNPDA1 (glucosamine-6-phosphate deaminase 1)
- PSTPIP1 (proline-serine-threonine phosphatase interacting protein 1)
- CREB5 (cAMP responsive element binding protein 5)
- ARAP3 (ArfGAP with RhoGAP domain, ankyrin repeat and PH domain 3)
- CDC42BPB (CDC42 binding protein kinase beta)
- JCAD (junctional cadherin 5 associated)
- RGL1 (ral guanine nucleotide dissociation stimulator like 1)
- SCN1B (sodium voltage-gated channel beta subunit 1)
- KANK2 (KN motif and ankyrin repeat domains 2)
- HLA-DMB (major histocompatibility complex, class II, DM beta)
- PLEKHG3 (pleckstrin homology and RhoGEF domain containing G3)

Decreased expression (100):
TOP1MT, APLP2, CA8, PRTN3, MMP2, ASB1, IGLL1, SERPINB10, TSPOAP1, CALR, UBLCP1, PRSS57, NUCB2, B3GNT7, SPINK2, NYNRIN, RNF144A, RFX8, IGFBP7, NOG, P4HB, MAGED1, PTPN13, LGALS13, GLUL,
P2RY2, CPXM1, FBLN1, FAM117A, ANKRD27, FAM107B, DENND1C, TRO, MYB, HSH2D, REC8, MAP1A, DUSP4, CERCAM, RPL22L1, OCIAD2, SLFN11, CAPG, NT5DC2, SERPINB8, TDRD7, GAPT, SLC1A4, MFAP4, ADA,
MAP4K2, ARHGEF40, RMND5B, C1QTNF4, SEMA4C, CTSG, USP11, CHRDL1, ZBTB16, LIMD2, HYOU1, LPO, MYC, MCM3AP, GRAMD4, STMN3, OBSL1, PPP1R26, GPT2, PRKAG1, OBSCN, PHGDH, CHST13, BCL2, LAIR1,
CCNA1, TRMT6, AEBP1, GRIK5, HAL, SLC18A1, DAP, PLAU, ACSM3, CARMIL2, TATDN1, MYO1G, ISYNA1, RHOBTB1, IKZF1, ANKS6, HSPA5, DTX4, NEU3, XYLT1, AK5, MLLT6, ABLIM1, SOX4, NAT14
